Organism: Homo sapiens
Source: Enrichr library HDSigDB Human 2021
Set type: gene signatures collected for Huntington's disease research
Resource: https://www.hdinhd.org/

Genes (16):
- ADCY5 (adenylate cyclase 5)
- ATP2B1 (ATPase plasma membrane Ca2+ transporting 1)
- EGFR (epidermal growth factor receptor)
- GPM6B (glycoprotein M6B)
- GRIN2B (glutamate ionotropic receptor NMDA type subunit 2B)
- NFIA (nuclear factor I A)
- NFIB (nuclear factor I B)
- PCP4 (Purkinje cell protein 4)
- PDE10A (phosphodiesterase 10A)
- PENK (proenkephalin)
- PHACTR1 (phosphatase and actin regulator 1)
- PLCL1 (phospholipase C like 1 (inactive))
- PPP3CA (protein phosphatase 3 catalytic subunit alpha)
- SCN4B (sodium voltage-gated channel beta subunit 4)
- SPAG5 (sperm associated antigen 5)
- ZBTB20 (zinc finger and BTB domain containing 20)

Gene list: Genes Down-Regulated In Migrating Neuroblasts Of R6/2 Vs WT PMID32681824
Study: PMID:32681824
